CPC005 A375 6H-dipropyldopamine-10.0
Homo sapiens, Enrichr library LINCS L1000 Chem Pert

Set type: genes differentially expressed after treatment with a drug or compound
Resource: https://clue.io/

Up-regulated or higher (23):
- PLP1 (proteolipid protein 1)
- ETF1 (eukaryotic translation termination factor 1)
- PLXNA1 (plexin A1)
- AKAP13 (A-kinase anchoring protein 13)
- FZD1 (frizzled class receptor 1)
- BMAL1 (basic helix-loop-helix ARNT like 1)
- RFX1 (regulatory factor X1)
- PLXDC1 (plexin domain containing 1)
- CBLL1 (Cbl proto-oncogene like 1)
- SSTR3 (somatostatin receptor 3)
- IL6ST (interleukin 6 cytokine family signal transducer)
- DNAJB4 (DnaJ heat shock protein family (Hsp40) member B4)
- SLC22A1 (solute carrier family 22 member 1)
- PRX (periaxin)
- ZXDB (zinc finger X-linked duplicated B)
- CALM1 (calmodulin 1)
- ITCH (itchy E3 ubiquitin protein ligase)
- KCND3 (potassium voltage-gated channel subfamily D member 3)
- EXOSC4 (exosome component 4)
- ERAP1 (endoplasmic reticulum aminopeptidase 1)
- ATP2C1 (ATPase secretory pathway Ca2+ transporting 1)
- CGGBP1 (CGG triplet repeat binding protein 1)
- ZWINT (ZW10 interacting kinetochore protein)

Down-regulated or lower (45):
IGFBP1, CAPN9, DICER1, ATP2A3, GFPT1, RBCK1, ADRB3, BAHD1, CTRB2, SMC4, BMP3, TCOF1, DYNLL1, PAK1, AKR1C1, NALF2, RNMT, DR1, GOLGA1, COASY, NPAS1, IDH3A, ARHGAP26, BTBD7, JPT2,
TAF4, GAR1, ART3, CACNB1, MRPL24, GFAP, ASMTL-AS1, DKFZP434A062, GNL3L, CELA2B, IGFBP2, MAST2, ATXN1, CBLB, LAMA2, CD44, AFF1, AURKA, AZI2, P2RY2
